# Clonidine (hydrochloride)_NCI-H1792

Organism: Homo sapiens
Source: Harmonizome dataset Tahoe Therapeutics Tahoe 100M Perturbation Atlas
Set type: drug perturbation
Association: gene-drug perturbation associations by differential expression of gene following drug perturbation
Measurement: gene expression by RNA-seq

Clonidine (hydrochloride) perturbation in NCI-H1792 cell line (Tahoe Therapeutics)

Increased expression (100):
SIPA1L1, MAP4K4, GLCCI1, FAM20C, GAPDH, SDK1, NHS, CD44, HIVEP2, ITGA2, ABTB2, ARHGAP5, IFI44L, DCBLD2, SMAD3, HMGA2, STK38L, MT2A, HNRNPA2B1, HSP90AA1, PMEPA1, AHNAK, ASPH, MYH9, SEPTIN9,
HSPA5, ECE1, FTL, ANGPTL4, EFNA5, PITPNC1, PALM2AKAP2, PKM, INTS6, AGAP1, EIF2AK2, EDIL3, RPLP1, PTK2, RPS19, LHFPL2, RPS8, MYO10, NAV2, PARP14, EXT1, ACTN4, KSR1, MACF1, SPSB1,
MAGI2, TIMP1, ANTXR2, PLEC, RPL23, WWTR1, NRP1, IFI6, SAMD9, NAV1, MAML3, SEMA3C, LAMC1, TFPI, SLC4A7, LRMDA, ATXN1, PRSS3, PLOD2, ADAMTS14, GALNT1, SQSTM1, RPL34, MYC, COL7A1,
RFFL, PDIA4, BACE2, TOP1, BMAL2, PPFIBP1, RPS17, TGM2, GFPT2, PCDH7, FNDC3B, RPL37A, HIF1A, ITGB1, WWOX, CCSER1, FLRT2, SP100, MIPOL1, FHL2, DHRS3, PDGFA, GALNT2, ANXA10, HSPA8

Decreased expression (100):
- NAMPT (nicotinamide phosphoribosyltransferase)
- IGFBP3 (insulin like growth factor binding protein 3)
- PDE4D (phosphodiesterase 4D)
- GOLGA4 (golgin A4)
- USP34 (ubiquitin specific peptidase 34)
- CXCL8 (C-X-C motif chemokine ligand 8)
- SEC31A (SEC31 homolog A, COPII component)
- P4HB (prolyl 4-hydroxylase subunit beta)
- KDM2A (lysine demethylase 2A)
- DPYD (dihydropyrimidine dehydrogenase)
- GPC6 (glypican 6)
- PSD3 (pleckstrin and Sec7 domain containing 3)
- PCBP2 (poly(rC) binding protein 2)
- TRIO (trio Rho guanine nucleotide exchange factor)
- CSGALNACT1 (chondroitin sulfate N-acetylgalactosaminyltransferase 1)
- AKAP9 (A-kinase anchoring protein 9)
- ABCA1 (ATP binding cassette subfamily A member 1)
- ITPR1 (inositol 1,4,5-trisphosphate receptor type 1)
- PTGS2 (prostaglandin-endoperoxide synthase 2)
- KMT2C (lysine methyltransferase 2C)
- SEC24A (SEC24 homolog A, COPII component)
- ZCCHC7 (zinc finger CCHC-type containing 7)
- RBM39 (RNA binding motif protein 39)
- MON2 (MON2 regulator of endosome-to-Golgi trafficking)
- CYP1B1 (cytochrome P450 family 1 subfamily B member 1)
- ARF4 (ARF GTPase 4)
- ZMYND8 (zinc finger MYND-type containing 8)
- RAB1A (RAB1A, member RAS oncogene family)
- MEF2A (myocyte enhancer factor 2A)
- SRP54 (signal recognition particle 54)
- RUNX2 (RUNX family transcription factor 2)
- DLG1 (discs large MAGUK scaffold protein 1)
- RBPJ (recombination signal binding protein for immunoglobulin kappa J region)
- LOX (lysyl oxidase)
- P4HA1 (prolyl 4-hydroxylase subunit alpha 1)
- COPA (coat protein complex I subunit alpha)
- ZNF292 (zinc finger protein 292)
- FAM13A (family with sequence similarity 13 member A)
- RICTOR (RPTOR independent companion of MTOR complex 2)
- RAI14 (retinoic acid induced 14)
- ETV6 (ETS variant transcription factor 6)
- ESYT2 (extended synaptotagmin 2)
- NF1 (neurofibromin 1)
- RABGEF1 (RAB guanine nucleotide exchange factor 1)
- EGR1 (early growth response 1)
- RBMS3 (RNA binding motif single stranded interacting protein 3)
- DENND4A (DENN domain containing 4A)
- OSMR (oncostatin M receptor)
- CNOT2 (CCR4-NOT transcription complex subunit 2)
- RAB7A (RAB7A, member RAS oncogene family)
- TMEM165 (transmembrane protein 165)
- HERC4 (HECT and RLD domain containing E3 ubiquitin protein ligase 4)
- SBF2 (SET binding factor 2)
- TTC3 (tetratricopeptide repeat domain 3)
- MRPS6 (mitochondrial ribosomal protein S6)
- ANKRD28 (ankyrin repeat domain 28)
- TBC1D15 (TBC1 domain family member 15)
- ABL2 (ABL proto-oncogene 2, non-receptor tyrosine kinase)
- FNIP1 (folliculin interacting protein 1)
- SPAG9 (sperm associated antigen 9)
- MORF4L2 (mortality factor 4 like 2)
- RERE (arginine-glutamic acid dipeptide repeats)
- LMAN1 (lectin, mannose binding 1)
- EXOC4 (exocyst complex component 4)
- HDAC9 (histone deacetylase 9)
- RAB5A (RAB5A, member RAS oncogene family)
- COG5 (component of oligomeric golgi complex 5)
- BLZF1 (basic leucine zipper nuclear factor 1)
- ARIH1 (ariadne RBR E3 ubiquitin protein ligase 1)
- YME1L1 (YME1 like 1 ATPase)
- JARID2 (jumonji and AT-rich interaction domain containing 2)
- MINDY2 (MINDY lysine 48 deubiquitinase 2)
- SYT1 (synaptotagmin 1)
- ADAMTS6 (ADAM metallopeptidase with thrombospondin type 1 motif 6)
- LRRC49 (leucine rich repeat containing 49)
- ITCH (itchy E3 ubiquitin protein ligase)
- SYAP1 (synapse associated protein 1)
- TAS2R14 (taste 2 receptor member 14)
- LRBA (LPS responsive beige-like anchor protein)
- CD55 (CD55 molecule (Cromer blood group))
- ZBTB20 (zinc finger and BTB domain containing 20)
- AAK1 (AP2 associated kinase 1)
- DYM (dymeclin)
- GFPT1 (glutamine--fructose-6-phosphate transaminase 1)
- SUPT3H (SPT3 homolog, SAGA and STAGA complex component)
- FUT8 (fucosyltransferase 8)
- ATP13A3 (ATPase 13A3)
- CALU (calumenin)
- EREG (epiregulin)
- LRRFIP1 (LRR binding FLII interacting protein 1)
- LIMCH1 (LIM and calponin homology domains 1)
- MBD5 (methyl-CpG binding domain protein 5)
- KDELR2 (KDEL endoplasmic reticulum protein retention receptor 2)
- AFF4 (ALF transcription elongation factor 4)
- ZFP91 (ZFP91 zinc finger protein, atypical E3 ubiquitin ligase)
- MSRB3 (methionine sulfoxide reductase B3)
- SETD5 (SET domain containing 5)
- DDIT3 (DNA damage inducible transcript 3)
- TMEM263 (transmembrane protein 263)
- VRK2 (VRK serine/threonine kinase 2)
